Organism: Homo sapiens
Source: Enrichr library LINCS L1000 Chem Pert
Set type: genes differentially expressed after treatment with a drug or compound
Resource: https://clue.io/

Up-regulated or higher (2):
- IKBKB (inhibitor of nuclear factor kappa B kinase subunit beta)
- XBP1 (X-box binding protein 1)

Down-regulated or lower (13):
- ACTL7A (actin like 7A)
- ADCYAP1 (adenylate cyclase activating polypeptide 1)
- EPHX2 (epoxide hydrolase 2)
- MTCL1 (microtubule crosslinking factor 1)
- ZNF839 (zinc finger protein 839)
- ZNF93 (zinc finger protein 93)
- ZNHIT1 (zinc finger HIT-type containing 1)
- ZPBP (zona pellucida binding protein)
- ZRSR2 (zinc finger CCCH-type, RNA binding motif and serine/arginine rich 2)
- ZSCAN12 (zinc finger and SCAN domain containing 12)
- ZSCAN16 (zinc finger and SCAN domain containing 16)
- ZYX (zyxin)
- ZZEF1 (zinc finger ZZ-type and EF-hand domain containing 1)

Gene list: CPC008 VCAP 6H-mls-0391006-10.0
